CPC013 HEPG2 6H-geldanamycin-10.0
Homo sapiens, Enrichr library LINCS L1000 Chem Pert

Set type: genes differentially expressed after treatment with a drug or compound
Resource: https://clue.io/

Up-regulated or higher (116):
- ARTN (artemin)
- SPINK2 (serine peptidase inhibitor Kazal type 2)
- CHRNA2 (cholinergic receptor nicotinic alpha 2 subunit)
- APOE (apolipoprotein E)
- VWA7 (von Willebrand factor A domain containing 7)
- HIGD1B (HIG1 hypoxia inducible domain family member 1B)
- TP53 (tumor protein p53)
- MELK (maternal embryonic leucine zipper kinase)
- CALCRL (calcitonin receptor like receptor)
- CXCL10 (C-X-C motif chemokine ligand 10)
- ESYT1 (extended synaptotagmin 1)
- CEP83 (centrosomal protein 83)
- COCH (cochlin)
- ZWILCH (zwilch kinetochore protein)
- PHGDH (phosphoglycerate dehydrogenase)
- EZH1 (enhancer of zeste 1 polycomb repressive complex 2 subunit)
- IDE (insulin degrading enzyme)
- DST (dystonin)
- POU5F1P4 (POU class 5 homeobox 1 pseudogene 4)
- RPA2 (replication protein A2)
- ARHGAP28 (Rho GTPase activating protein 28)
- GRM1 (glutamate metabotropic receptor 1)
- ADGRB3 (adhesion G protein-coupled receptor B3)
- CRYGC (crystallin gamma C)
- BNIP3 (BCL2 interacting protein 3)
- DNAJB1 (DnaJ heat shock protein family (Hsp40) member B1)
- YJU2 (YJU2 splicing factor homolog)
- CCNA2 (cyclin A2)
- PPIG (peptidylprolyl isomerase G)
- PLPBP (pyridoxal phosphate binding protein)
- ETV2 (ETS variant transcription factor 2)
- ZNF410 (zinc finger protein 410)
- HSPH1 (heat shock protein family H (Hsp110) member 1)
- CMC2 (C-X9-C motif containing 2)
- PKP3 (plakophilin 3)
- CCHCR1 (coiled-coil alpha-helical rod protein 1)
- KLK8 (kallikrein related peptidase 8)
- GNAI2 (G protein subunit alpha i2)
- PRB1 (proline rich protein BstNI subfamily 1)
- GRN (granulin precursor)
- CA12 (carbonic anhydrase 12)
- LAMA3 (laminin subunit alpha 3)
- GNAQ (G protein subunit alpha q)
- CHIT1 (chitinase 1)
- GADD45A (growth arrest and DNA damage inducible alpha)
- OAS2 (2'-5'-oligoadenylate synthetase 2)
- HIGD2A (HIG1 hypoxia inducible domain family member 2A)
- CTBP2 (C-terminal binding protein 2)
- ZNF862 (zinc finger protein 862)
- CEACAM1 (CEA cell adhesion molecule 1)
- PIK3R3 (phosphoinositide-3-kinase regulatory subunit 3)
- CLCN7 (Cl-/H+ antiporter 7)
- CDS2 (CDP-diacylglycerol synthase 2)
- PPP2R5D (protein phosphatase 2 regulatory subunit B'delta)
- ATP2B2 (ATPase plasma membrane Ca2+ transporting 2)
- ELK1 (ETS transcription factor ELK1)
- MAIP1 (matrix AAA peptidase interacting protein 1)
- FOSL2 (FOS like 2, AP-1 transcription factor subunit)
- FBXL6 (F-box and leucine rich repeat protein 6)
- HDGFL3 (HDGF like 3)
- BIRC2 (baculoviral IAP repeat containing 2)
- TCF20 (transcription factor 20)
- BMERB1 (bMERB domain containing 1)
- FBXO24 (F-box protein 24)
- EDNRB (endothelin receptor type B)
- CNNM3 (cyclin and CBS domain divalent metal cation transport mediator 3)
- CHCHD7 (coiled-coil-helix-coiled-coil-helix domain containing 7)
- GTF2H3 (general transcription factor IIH subunit 3)
- DCPH1 (damage control phosphatase 1)
- DNMT3L (DNA methyltransferase 3 like)
- CCNA1 (cyclin A1)
- TEDC2 (tubulin epsilon and delta complex 2)
- EPN2 (epsin 2)
- SPACA9 (sperm acrosome associated 9)
- DMAC2 (distal membrane arm assembly component 2)
- HMBS (hydroxymethylbilane synthase)
- EEF1D (eukaryotic translation elongation factor 1 delta)
- CACNA1D (calcium voltage-gated channel subunit alpha1 D)
- HMOX2 (heme oxygenase 2)
- GPATCH8 (G-patch domain containing 8)
- ZNF586 (zinc finger protein 586)
- CREBL2 (cAMP responsive element binding protein like 2)
- AURKB (aurora kinase B)
- EIF2D (eukaryotic translation initiation factor 2D)
- PLXNA1 (plexin A1)
- ITGA2B (integrin subunit alpha 2b)
- IGHM (immunoglobulin heavy constant mu)
- CD8B (CD8 subunit beta)
- DCTN5 (dynactin subunit 5)
- HNRNPH2 (heterogeneous nuclear ribonucleoprotein H2)
- DLGAP1 (DLG associated protein 1)
- CSTF1 (cleavage stimulation factor subunit 1)
- MEST (mesoderm specific transcript)
- EEA1 (early endosome antigen 1)
- ETAA1 (ETAA1 activator of ATR kinase)
- ETHE1 (ETHE1 persulfide dioxygenase)
- PSMD14 (proteasome 26S subunit, non-ATPase 14)
- GLP1R (glucagon like peptide 1 receptor)
- HGF (hepatocyte growth factor)
- C6orf62 (chromosome 6 open reading frame 62)
- APOC4 (apolipoprotein C4)
- ANO2 (anoctamin 2)
- CORO1A (coronin 1A)
- CPNE6 (copine 6)
- CRH (corticotropin releasing hormone)
- ENSA (endosulfine alpha)
- USP22 (ubiquitin specific peptidase 22)
- PLEKHM1 (pleckstrin homology and RUN domain containing M1)
- C2orf72 (chromosome 2 open reading frame 72)
- ARF3 (ARF GTPase 3)
- BRCA2 (BRCA2 DNA repair associated)
- EPOR (erythropoietin receptor)
- GULP1 (GULP PTB domain containing engulfment adaptor 1)
- WIPI1 (WD repeat domain, phosphoinositide interacting 1)
- PSMD13 (proteasome 26S subunit, non-ATPase 13)
- C5 (complement C5)

Down-regulated or lower (86):
- AASS (aminoadipate-semialdehyde synthase)
- ACYP2 (acylphosphatase 2)
- ADA (adenosine deaminase)
- ADSL (adenylosuccinate lyase)
- APAF1 (apoptotic peptidase activating factor 1)
- ARHGAP28 (Rho GTPase activating protein 28)
- ARHGAP33 (Rho GTPase activating protein 33)
- ARID5B (AT-rich interaction domain 5B)
- BAD (BCL2 associated agonist of cell death)
- BAHCC1 (BAH domain and coiled-coil containing 1)
- BBIP1 (BBSome interacting protein 1)
- BCL6 (BCL6 transcription repressor)
- BDH2 (3-hydroxybutyrate dehydrogenase 2)
- BNC2 (basonuclin zinc finger protein 2)
- CACNA1I (calcium voltage-gated channel subunit alpha1 I)
- CALU (calumenin)
- CARMIL1 (capping protein regulator and myosin 1 linker 1)
- CARTPT (CART prepropeptide)
- CASP3 (caspase 3)
- CCDC81 (coiled-coil domain containing 81)
- CDC14A (cell division cycle 14A)
- CFLAR (CASP8 and FADD like apoptosis regulator)
- CLEC7A (C-type lectin domain containing 7A)
- COLGALT2 (collagen beta(1-O)galactosyltransferase 2)
- COPE (coat protein complex I subunit epsilon)
- CPD (carboxypeptidase D)
- CTNND1 (catenin delta 1)
- CYP2E1 (cytochrome P450 family 2 subfamily E member 1)
- DMAC2L (distal membrane arm assembly component 2 like)
- DNASE1L1 (deoxyribonuclease 1 like 1)
- DPP6 (dipeptidyl peptidase like 6)
- DTNA (dystrobrevin alpha)
- DTNB (dystrobrevin beta)
- EED (embryonic ectoderm development)
- EIF5A (eukaryotic translation initiation factor 5A)
- ELP5 (elongator acetyltransferase complex subunit 5)
- EVA1B (eva-1 homolog B)
- EXOSC2 (exosome component 2)
- FCGR2C (Fc gamma receptor IIc (gene/pseudogene))
- FGA (fibrinogen alpha chain)
- FKBP4 (FKBP prolyl isomerase 4)
- GABRR2 (gamma-aminobutyric acid type A receptor subunit rho2)
- GPR137 (G protein-coupled receptor 137)
- GPR65 (G protein-coupled receptor 65)
- GRAMD4 (GRAM domain containing 4)
- HAVCR1 (hepatitis A virus cellular receptor 1)
- HBB (hemoglobin subunit beta)
- HDGFL3 (HDGF like 3)
- HUNK (hormonally up-regulated Neu-associated kinase)
- HUS1 (HUS1 checkpoint clamp component)
- INTS9 (integrator complex subunit 9)
- IPO7 (importin 7)
- ITGB4 (integrin subunit beta 4)
- JADE2 (jade family PHD finger 2)
- KAT8 (lysine acetyltransferase 8)
- KCND3 (potassium voltage-gated channel subfamily D member 3)
- KXD1 (KxDL motif containing 1)
- LAMB4 (laminin subunit beta 4)
- LOC100170939
- LPGAT1 (lysophosphatidylglycerol acyltransferase 1)
- MAGOHB (mago homolog B, exon junction complex subunit)
- METTL4 (methyltransferase 4, N6-adenosine)
- MRPL19 (mitochondrial ribosomal protein L19)
- NOC2L (NOC2 like nucleolar associated transcriptional repressor)
- NOP56 (NOP56 ribonucleoprotein)
- NOX4 (NADPH oxidase 4)
- NPAS2 (neuronal PAS domain protein 2)
- NRIP3 (nuclear receptor interacting protein 3)
- OR10J1 (olfactory receptor family 10 subfamily J member 1)
- P2RY14 (purinergic receptor P2Y14)
- PDE4DIP (phosphodiesterase 4D interacting protein)
- PMS2P5 (PMS1 homolog 2, mismatch repair system component pseudogene 5)
- PREPL (prolyl endopeptidase like)
- RAB15 (RAB15, member RAS oncogene family)
- RFC2 (replication factor C subunit 2)
- RFX5 (regulatory factor X5)
- RPAP1 (RNA polymerase II associated protein 1)
- SH3BP5 (SH3 domain binding protein 5)
- SLC19A4P (solute carrier family 19 member 4, pseudogene)
- SLC26A1 (solute carrier family 26 member 1)
- TAF6 (TATA-box binding protein associated factor 6)
- TBC1D1 (TBC1 domain family member 1)
- TBC1D16 (TBC1 domain family member 16)
- TDRD3 (tudor domain containing 3)
- TUBB6 (tubulin beta 6 class V)
- TXNRD1 (thioredoxin reductase 1)
